# Ezhip Constrains Repressive Germ GSE130229 1

Organism: Homo sapiens
Source: Enrichr library RNAseq Automatic GEO Signatures Human
Set type: genes differentially expressed between conditions of a GEO RNA-seq study

Up-regulated or higher (249):
LDB1, FOXP4, RIPOR2, MFAP5, PCDHB2, SH3GLB2, BDH2, UBE2J1, AACSP1, DUXAP9, ZNF730, ZNF718, ARMCX4, RABGAP1L, SVBP, PHYH, C1orf21, NUAK1, PCDHB5, NUCB2, VPS13B, H3P6, PLCH1, VEGFA, ZC3H12B,
C6orf89, DUSP5P1, FANCE, PTP4A3, MSRB3, GLIS2, SLC26A6, CERCAM, ZRANB1, SV2A, CNN2, GAGE2E, S100A4, LUM, EEF1AKMT2, NKX3-2, RP11-259P15.4, ARMCX5, KCNIP3, PIGN, JAK3, GLB1L3, THBS3, ECHDC3, C1QL4,
RASSF4, CILK1, SLC25A27, MMP2, AR, ZNF37BP, SERAC1, NECAB1, GALNT16, AFF3, IKZF2, HCN3, P3H1, KLHL2, RASSF5, AZIN2, OLFML3, SORT1, PCDHGB1, PDZRN3, RNASE10, MAGEA4, WFS1, ZNF318, TEX2,
ZNF91, ITSN1, STK32A, ARHGEF33, LMOD1, CDH7, ZNF204P, SIK3, WDR72, LAMA2, INPP5F, LRRC17, GAGE12H, TNK2, CIZ1, EYA1, CDKN2B, GAGE12E, PKN3, PCDHGA7, NPAS4, STMN3, CNPY3, PRCP, FANK1,
CHMP1B2P, MUC1, ILRUN, DENND5B, C6orf15, CCDC167, GAGE12J, ATOH8, SYNPO2L, ATF7IP, MCMBP, PSD, TNS1, POU3F3, PTPA, PBXIP1, SQLE, BCAR1, ALX4, GDF11, MYO18A, KLHDC3, MT-CO3, AKR1C3, STK38,
ZXDA, FHIP2A, ZNF300, TENM1, ZNF85, FKBP5, DYSF, HRCT1, HECTD2, MDFI, SELENBP1, PCDHB13, PCDHGB5, MXD4, PTEN, PLAC8, TRIM16L, AGPAT4, TAF11, ABCA8, MTMR2, ZNF708, PDZD8, ZFP2, VCL,
USP49, NNMT, ZXDB, F2RL2, C4B_2, NPR2, RAPGEF1, DNAJB13, WAPL, ARHGEF17, ANTXR1, KCNH7, AGBL1, LRRN4CL, GPAM, OARD1, PHYHD1, PRICKLE4, BABAM2, KDM3A, FNBP1, SNCG, ITGA7, MTCO3P10, TMEM168,
SLC7A10, DEPP1, AL513122.1, ASAP1, CMTR1, PIGS, RGPD1, SLC26A2, CTAG2, MAML2, SCN5A, C8orf88, TBC1D12, PCDHGB4, PCDHA5, SLC29A2, GRID1, PHTF1, AC024560.3, TBC1D4, ADAMTSL4, GTSF1, NFATC4, SPTLC3, ZNF93,
SPEG, TLCD2, SOCS3, MAPK14, RNF8, CMKLR2, SCUBE3, SRF, CDHR1, STYXL2, LRCH3, MTMR11, PAK2, WNT10A, ATF7IP2, MCU, MOB3B, KCNK12, TBC1D17, TTC3P1, TNS2, HLA-DPB1, PLEKHA7, EDRF1, ASIC1,
METTL21A, CCSER2, IRX3, NR2F6, BMPR1B, OSBPL5, KCTD20, ZCCHC2, MT-ATP6, AMY2B, GABBR1, UBXN1, MTND1P23, MT-ND1, ZNF454, PTENP1, ULK4P2, ATL1, DAG1, CTSF, ENO3, MED20, HSPB2, RP11-156P1.2

Down-regulated or lower (250):
ABCB1, AC008268.2, AC068137.13, ACER2, ADAM9, ADCY1, ADD2, ADGRB1, ADM2, AHNAK2, AK3, AKAP12, AL031664.1, ANXA4, AP1S1, APEX2, APOBEC3C, APOBEC3H, APOL1, APRT, ARHGEF16, ARPC1A, ASNS, ATF4, ATP5MF,
AURKC, BCL2L1, BTG2, BTNL9, C1orf116, C1QTNF1, C6orf132, CA2, CAMK2N1, CCDC25, CELF2, CHMP1A, CMBL, COL17A1, COX17, CSPG4, CUX2, CYFIP2, CYP24A1, DCTN6, DLGAP1, DMKN, DMRT1, DRAXIN, EBF3,
EBI3, EFNB1, EGFR, EIF4EBP1, ELL2, ELP3, ENOSF1, EPHA2, EREG, EXTL3, F5, FAM156A, FAM162A, FAM90A12, FAM90A27P, FAS, FDXR, FEZ1, FIGNL1, FLG, GALNT8, GAN, GLT1D1, GNB2, GPAT2,
GPR87, GRHL3, GRIP2, GRPR, GSPT2, H1-12P, H2AC11, H2AC6, H2BC11, H2BC12, H2BC12L, H2BC21, H2BC4, H2BC5, H2BC6, H4C14, H4C15, H4C8, H4C9, HEPHL1, HEXB, HHIP, HLA-B, HLA-DQB1, HLA-V,
HRNR, HS3ST4, HSD17B10, IFI44, IGFBP4, IGFL2, INHBA, INPP5D, INTS9, IQANK1, IRF8, JAG1, KANK3, KCNA2, KCTD16, KDM5C, KIAA0040, KITLG, KRT6A, KRT75, KRT8, KRT81, KSR2, LAMA3, LAMTOR4,
LCE1B, LCE1E, LEPROTL1, LINGO1, LPCAT1, LRRC71, MAGEB17, MAGED2, MAGEH1, MAOB, MDM2, MEPCE, MIMS1, MPZL3, MRPL36, MTAP, MTFP1, MTHFD2, MYL12A, MYL2, MYO1D, NAPG, NAV2, NDRG1, NDUFS6,
NECTIN4, NEFL, NKD2, NLRP4, NTSR1, NUDT11, NUPR1, OAS3, OLFM1, ONECUT2, ORC5, PAGE2B, PARP10, PCK2, PDE1C, PEAR1, PEDS1-UBE2V1, PEG3, PKD1P5, PLPBP, PRAME, PRKCH, PRKG1, PSMC2, PSTPIP2,
PTK2B, PTPN2, PTPRN2, PTPRU, RAB27B, RDH13, RFK, RIMBP2, RIMS4, RNMT, RP1-34B20.21, RP11-574E24.3, RPL13, RPS26P6, RRM2B, RRN3P1, RSPO4, S100A6, SACK1H, SARAF, SCN4B, SDHA, SDK2, SEH1L, SERPINA1,
SERPINE1, SFN, SHANK2, SHFL, SHISA9, SLC6A11, SLC7A8, SMURF1, SNAPC1, SNX10, SPATA31C2, SPOCK1, SPRY4, STC1, STOM, STX1B, SUGCT, SYTL1, TACC1, TBC1D2, TBC1D3K, TBCA, TGFBI, TGM2, THOC1,
TM4SF18, TMEM40, TMEM92, TNFRSF14, TNFSF12, TRBC2, TRIM35, TRIM9, TRIP13, TRIP6, TSPYL2, TSR2, TUBB2A, TUBB3, USP14, VAMP8, VGLL3, VSTM4, XAGE1A, XAGE1B, XDH, XYLT1, ZNF322P1, ZNF597, ZNF655

Study: GSE130229
